LJP008 MCF7 24H-entinostat-1.11
Homo sapiens, Enrichr library LINCS L1000 Chem Pert

Set type: genes differentially expressed after treatment with a drug or compound
Resource: https://clue.io/

Up-regulated or higher (47):
PEG10, KRT19, CFD, ACTC1, S100A6, IGF2BP3, FBLN1, NCALD, TCTN1, UCHL1, EFEMP1, NRCAM, OLFML3, EPCAM, APOD, GDF15, AKAP12, PRKAR2B, PLPP2, TFPI, MT1F, SCGB1D2, SCGB2A1, LIMCH1, GLRX,
IER3, PLIN2, DDIT4, LHFPL6, ANXA1, ALDOC, AGR2, DNAJC12, S100A10, SQSTM1, TMEM45A, PFKM, ABHD4, NMU, MYOF, NUPR1, CD55, VTCN1, SCGB2A2, KYNU, DKK1, EPHX1

Down-regulated or lower (22):
ACAT2, AGTR1, ALDH2, ATP8B1, CKS2, CXCL13, EIF1AX, EIF2S3, GUCY1A1, GUSBP11, IVNS1ABP, KRT6A, MED14, MSL1, NPY, PXMP2, PYCARD, RPL39L, SCAND1, SCML1, SLC25A6, SMAD7
